Gene list: SULT1B1
Organism: Homo sapiens
Source: Harmonizome dataset LINCS L1000 CMAP CRISPR Knockout Consensus Signatures
Set type: gene perturbation
Association: gene-gene associations by differential expression of gene A following perturbation of gene B
Measurement: gene expression by L1000 assay
sulfotransferase family, cytosolic, 1B, member 1. Sulfotransferase enzymes catalyze the sulfate conjugation of many hormones, neurotransmitters, drugs, and xenobiotic compounds. These cytosolic enzymes are different in their tissue distributions and substrate specificities. The gene structure (number and length of exons) is similar among family members. However, the total genomic length of this gene is greater than that of other SULT1 genes. [provided by RefSeq, Jul 2008] (NCBI Entrez Gene Database, 27284)
Link: https://ncbi.nlm.nih.gov/gene/27284

Increased expression (249):
ID1, NTS, NTRK2, FCGBP, NELL2, IKBKE, RPA3, OLFM4, DCXR, CD40, DLGAP5, NRN1, ID3, CHEK2, CCNB1, THYN1, RBM34, ADD3, LXN, PTTG1, OIP5, BIRC5, SUB1, PBX1, MMP12,
SRGN, GGH, MAP2K6, PSRC1, CEP15, RNASE6, HMMR, CCNA2, ENO2, HPF1, CLCA1, PRKCA, ACTG2, FGFR3, COMMD10, CETN2, SAMSN1, ITM2A, GCA, PRKD3, CD69, KIF20A, GPM6B, NUSAP1, ATRAID,
GIMAP4, COPS4, KLRB1, FABP4, CA9, CD48, NUP37, ASH2L, EDNRB, GSTA4, TMEM47, PRIM1, EPHB2, TAL1, DPYD, DUOX2, FABP7, PLPBP, NDN, GATM, TRMT5, GLIPR1, NUCKS1, GEMIN2, LYZ,
PCSK1, TMEM38B, CENPX, MAGEA3, ITGB3BP, POLE2, PLA2G2A, RPS4Y1, COMMD8, SFRP1, LTBP1, ARPC5, RARRES1, HADHA, APOO, NEK2, RCN2, DHRS3, PI3, DEFA5, ERLIN2, ECI2, CASP1, LAPTM5, CBR3,
GIMAP6, FXYD6, CD2, DCK, PEX2, TFF1, CTSS, FAM162A, RNASEH2A, BCL11A, SKIC8, ID4, MAD2L1, SERPINA3, SELL, PCYOX1L, TMEM14A, C1orf54, ITGAE, RPS5, SULT1B1, PIGN, MGP, CCR5, BDH2,
PLN, DDHD2, C7, NSL1, TFF3, IMPA1, HAUS4, CLEC7A, CDCA4, LY6D, CHI3L1, IFT52, NES, HMBS, AKAP7, RBM3, PRKCQ, SPC25, ZNF226, BUB1, TMEM204, NQO2, RGS1, LANCL1, NETO2,
CDKN3, ALDH1A1, GPR65, DMAC2L, ERAP2, SDHAF3, APIP, NUDT21, ANXA6, PMP2, NAP1L3, PPA2, ICAM2, KRT20, NUDT11, LY75, ALDOC, RPA2, RLIG1, DNMT3A, S1PR1, GPA33, ARMCX2, KIF15, CTSK,
TCEAL2, ABHD10, TMEM158, ACP6, NEBL, GPX2, CDC42, RHOT1, KDM5D, SRP72, DCUN1D4, AURKB, PDE4B, FHL1, ANKS1B, SPARC, SNCAIP, CETN3, ANP32E, CRYZL1, PLSCR4, CXCL12, MMRN1, PIMREG, YEATS4,
ARID4A, ME2, PKIA, CDCA3, L1TD1, CHI3L2, CNN1, FGL2, FAR2, FABP1, TAGLN, NIPSNAP2, TMX1, SKP1, PTTG3P, IFI16, NOVA1, DUSP22, ADAM28, PRKACB, ADORA2B, AQP4, STEAP1, DYRK4, JCHAIN,
HILPDA, TM6SF1, ELOVL6, C17orf75, BEX3, JAM3, POT1, PSMD10, PLP1, GALNT12, TMEM50B, CHEK1, BCL11B, AKR7A2, TCN1, LRRC17, SERPINE2, AGA, SLC16A1, IMPACT, IL33, ADRA2A, RMND1, OCRL

Decreased expression (249):
HSPA1A, GAPDH, PERP, ASS1, PLAAT3, KRT7, TACSTD2, BIK, DSP, GADD45A, MGLL, SLC38A1, PEG10, APOD, AMOTL2, PPL, HMOX1, IER5, ADCY9, AMIGO2, NVL, GPNMB, HSPB8, NEAT1, BASP1,
NXN, STK26, FTH1, H2BC12, IPO13, SERPINB2, PLK2, AMDHD2, DPP4, ARHGAP29, GNAS, CTSD, WASL, TNFRSF21, TGFA, INPP4B, KRT14, QPRT, CHST15, SLC2A6, PKD1P1, CLDN4, RHOD, HSPH1, CTSA,
PPP1R15A, YBX3, CUX1, AKAP9, KLK5, PILRB, KLK10, XIC, CCNG2, EIF5B, PLXNB2, KLK11, TFPI2, DNAJB2, GNA11, H2BC5, IFI27, TCTA, SOX4, IGF2R, RAMP1, FLRT3, DKK1, INAVA, PTK2B,
PRSS8, TES, BRD4, MET, CDKN1A, EPCAM, MVP, PABPC4, TTC39A, DRAM1, EZR, RRAGC, ZDHHC11, SCGB1D2, MYO1B, JUP, MX1, MAMLD1, TNFRSF12A, TENT5A, ACSL1, ARPP19, ADAMTS5, MYO6, UCP2,
GPRC5A, TPSAB1, PUF60, AKAP8L, EGR1, SLC16A6, ANKRD11, STIP1, TUFT1, TNFRSF10B, ZBED2, DEPTOR, RRAGD, IL6R, GDF15, OSR2, STAT1, BTG1, AHSA1, FAM110B, CTSV, AZGP1, JMJD1C, H1-2, DEGS1,
DAPK1, PHLDA2, SFN, DOHH, OSBPL9, PIEZO2, SEMA3C, BID, KANK1, ARHGEF12, SCUBE2, ZNF91, ARHGEF7, SCGB2A1, RND3, FADS3, KLHL24, KAZN, DUSP5, MYH9, TM9SF3, HSPB1, NPIPA1, IRS2, CFB,
AGAP1, SNRNP70, CD55, PICALM, TIMP1, S100A11, HLA-DQA1, CTSH, DEFB1, TRIP6, RNF103, CTBP2, PLXND1, KLK7, KMT5B, DST, KLF6, SF3B2, SH3BP4, TIPARP, SETD5, BAZ2B, S100A10, CST6, HOMER3,
NEU1, CLCN7, ELF4, ENAH, NPC1, KRT18, SLC34A2, IRS1, INHBA, PIEZO1, LAMP1, SLC31A2, SRRT, KRT19, DHCR24, TICAM1, TSC22D2, DNAJA3, SERPINH1, SMPDL3A, SMAD7, GAS6, SQSTM1, CASP2, ZSWIM8,
CITED2, CLDN3, ZNF281, BRD1, ZDHHC7, ALDH8A1, HSPA8, CDC34, KRT23, ECM1, PNN, PLA1A, SLC4A2, TPPP3, REPIN1, ERMP1, OSBPL10, GRINA, TMEM131L, DDX21, TSC22D1, TRAPPC6A, FHL2, YAP1, MAD1L1,
MAP7D1, NOTCH2NLA, CPM, PDPK1, FNDC3B, SKIC2, ZMAT3, DYNLL1, CYP27B1, PLOD3, OSBPL2, RBMS1, GAB2, OGT, ATG2A, SCRIB, GADD45B, INPPL1, AP3D1, BAZ2A, TAP1, CYP1B1, PDE4DIP, JAK1
